Modules of co-essential genes from genome-wide CRISPR screens of cancer cell lines (Wainberg and others, 2021)
Organism: Homo sapiens
Each line gives the genes, then the name.

CD2AP, CREB3L2, FIG4, SCUBE3, STARD9, TLR5, VAC14 -> Module 720 (enriched for phosphatidylinositol biosynthetic process)
C15orf56, CHRNA3, CRISP3, ERICH6B, GPALPP1, HELB, TTC19 -> Module 721
CRISPLD1, FGF9, GNPDA2, IFIT2, IFIT3, PPP1R36, TATDN1 -> Module 722 (enriched for type I interferon signaling pathway)
ALX3, CROCC, GJA3, HSPA5, RNGTT, RPS12 -> Module 723 (enriched for protein binding involved in protein folding)
CROT, EPB41L4B, GPR21, HEMGN, KIAA0368, NINJ1, OR1L8, PALM2, RGS3, SLC2A8, TLR4, WDR38, WSCD2 -> Module 724
CRTC2, CRTC3, MAPK1, MITF, MTMR6, NEDD9, PTP4A1, SOX10, TFAP2A, ZEB2 -> Module 725 (enriched for neural crest cell migration)
CAPZA3, CRY1, HIST3H3, HPX, OR51F1, RPSA -> Module 726
AANAT, AATK, ABCA8, ACE, AFMID, BTBD17, C17orf77, CACNG4, CACNG5, CARD14, CASKIN2, CD300A, CD300LF, CDK3, CPSF4L, CSH2, CSHL1, CYTH1, DNAI2, EFCAB3, ENGASE, FADS6, FAM195B, FBF1, FOXJ1, GALK1, GH2, GPR142, GPRC5C, GRIN2C, H3F3B, HID1, HN1, ITGB4, KCTD2, KIF19, LGALS3BP, LIMD2, MARCH10, METTL23, METTL2B, MFSD11, MIF4GD, MRC2, MYCBPAP, NT5C, OTOP2, OXLD1, P4HB, PPP1R27, PRKCA, PRR29, PYCR1, RAB37, RBFOX3, RFNG, RHBDF2, RNF213, SDK2, SLC38A10, SMIM5, SPHK1, SSTR2, ST6GALNAC1, ST6GALNAC2, STRADA, TEX2, TMEM104, TMEM105, TMEM235, TNRC6C, UBE2O, UNK, USH1G, WBP2, ZACN -> Module 727 (enriched for positive regulation of JAK-STAT cascade)
AGBL1, CSMD1, FGD6, HDDC3, ISG20, LRRC28, MFGE8, NPTN, TAF1A, TM7SF2 -> Module 728
CSN1S1, FAM183A, NUDT19, ONECUT1, PTPRO, SLC35F6, ZNF607 -> Module 729
CSNK2A1, CSNK2A2, CSNK2A3, CSNK2B, KANSL3, KIDINS220, PAX8, XPR1 -> Module 730 (enriched for PcG protein complex)
CADM2, CCDC66, CGGBP1, CHMP2B, DNAH12, EIF4E3, EOGT, EPHA3, FAM19A4, FOXP1, FRMD4B, GLT8D1, GLYCTK, GPR27, GXYLT2, HTR1F, IQCF1, ITIH3, KCTD6, KLHDC8B, LMOD3, NT5DC2, PHF7, POU1F1, SNTN, SYNPR, TMF1, TRANK1, VGLL3, ZNF654 -> Module 731 (enriched for M band)
C12orf74, C12orf76, CSRP2, LRP1B, RFX4, TBX5, TMTC2 -> Module 732
CTBP1, SIK2, STK11, ZEB1, ZNF217 -> Module 733 (enriched for cochlea morphogenesis)
CTBP1, CTBP2, DCAF16, EDRF1, HKDC1, S100B, UVSSA -> Module 734 (enriched for NAD binding)
ACD, C8orf33, CTC1, DCLRE1B, OBFC1, POT1, TEN1, TERF1, TERF2, TINF2 -> Module 735 (enriched for telomeric DNA binding)
CTNNB1, DENND4C, EXOC8, FERMT1, GATA6, HNF4A, RAB10, RABIF, TCF7L2, UBE2Z -> Module 736 (enriched for pancreas development)
BRD2, CDC73, CTR9, ELOF1, INTS12, IWS1, LEO1, PAF1, SUPT4H1, SUPT5H, TAF8, WDR61 -> Module 737 (enriched for RNA polymerase II core binding)
ACBD4, AMY1A, CTRL, MSH4, MYBPHL, TNFRSF17, UPK3B, ZSCAN10 -> Module 738
CTSD, ERGIC2, ITM2B, LRRC70, NUCKS1, SAR1B -> Module 739 (enriched for antigen processing and presentation of exogenous peptide antigen via MHC class II)
CCDC96, CCSER2, CTSO, ETNK1, HNRNPAB, OR51F1 -> Module 740
CTTNBP2NL, EYA3, MVB12A, OARD1, PRICKLE4, SIX4, TAS2R13, TFEB, TOMM6, TREML1 -> Module 741 (enriched for anatomical structure development)
BCL11A, C2orf40, CCDC122, CTXN3, LRRC8B, NMI, SEC24B -> Module 742
CUL2, EGLN1, TCEB1, TCEB2, UXS1, VHL -> Module 743 (enriched for regulation of transcription from RNA polymerase II promoter in response to hypoxia)
CUL4A, DDX5, GLMN, NOL12, NOP2, RBX1, RPL3 -> Module 744 (enriched for global genome nucleotide-excision repair)
CPXM2, CUZD1, DMBT1, DPYSL4, GPR26, IKZF5, METTL10, PPAPDC1A, TEX36 -> Module 745
C9orf78, CCDC12, CCDC130, CDC40, CFAP20, CLASRP, CRIPT, CWC27, CWF19L1, CWF19L2, DGCR14, DHX35, FRA10AC1, GPATCH1, LENG1, PPIL1, PRKRIP1, WDR83 -> Module 746 (enriched for peptidyl-prolyl cis-trans isomerase activity)
C7orf25, CXCL14, KITLG, MYEOV, PYROXD2, RGS17, STEAP1 -> Module 747
CWF19L1, CXXC4, EAF1, NDUFA13, PWWP2A -> Module 748 (enriched for transcription elongation factor complex)
ASIC3, COL22A1, CPA1, CXXC5, FAM115C, KLRG2, LEP, LRWD1, ZC3HC1 -> Module 749
ARIH2, BACH1, CYB5A, CYB5R3, DCUN1D1, MTR, MYO10, SENP8, UBE2F -> Module 750 (enriched for ubiquitin conjugating enzyme binding)
CYB5D1, ENPP5, GART, NAT8L, PBOV1, RHOF, TAS2R50 -> Module 751
CYBRD1, EPB42, FAM150A, LYPD5, SKIV2L2, SPINK7 -> Module 752
ABI1, ACTR2, ACTR3, ARF1, ARPC2, ARPC3, ARPC4, BCAR1, BRK1, CRKL, CYFIP1, DOCK5, HSBP1, ILK, ITGAV, MOB4, NCKAP1, PTK2, RAC1, TLN1, VASP, WASF2 -> Module 753 (enriched for Rac protein signal transduction)
CYLC2, FCN1, ITGAX, PDE4B, SNX1, TMEM8C, TP53AIP1 -> Module 754 (enriched for leukocyte migration)
C17orf64, CYP1B1, DCUN1D3, GUCA1B, NKAPL, SBSN, ZNF382, ZNF461 -> Module 755
CYP20A1, GALR2, MLH3, NDST3, PCDHGA8, RAB32, SYT3, TRDN -> Module 756 (enriched for muscle contraction)
ACACB, ALDH1L2, ANO4, C12orf42, C12orf74, CCDC38, DEPDC4, DRAM1, FAM109A, FAM71C, KERA, LTA4H, NOS1, NUAK1, OAS1, OAS2, PMCH, RFX4, RPH3A, SLC17A8, SLC5A8, SPIC, SYCP3, TMEM119, TMEM233, UBE3B, ZNF664 -> Module 757
CPN1, CYP2E1, FOXI2, MMP21, SYCE1, TEX36 -> Module 758
ANO3, C2orf50, CYP2R1, DUSP11, FIBIN, NPAS2 -> Module 759 (enriched for positive regulation of DNA repair)
